# CPC006 SW948 6H-auranofin-10.0

Organism: Homo sapiens
Source: Enrichr library LINCS L1000 Chem Pert
Set type: genes differentially expressed after treatment with a drug or compound
Resource: https://clue.io/

Up-regulated or higher (131):
- ACTL7A (actin like 7A)
- ADAMTS8 (ADAM metallopeptidase with thrombospondin type 1 motif 8)
- ADCYAP1 (adenylate cyclase activating polypeptide 1)
- ANGPT2 (angiopoietin 2)
- ANK1 (ankyrin 1)
- AP1S2 (adaptor related protein complex 1 subunit sigma 2)
- APBB2 (amyloid beta precursor protein binding family B member 2)
- ARHGAP19 (Rho GTPase activating protein 19)
- ARHGAP22 (Rho GTPase activating protein 22)
- ARIH1 (ariadne RBR E3 ubiquitin protein ligase 1)
- ASCC3 (activating signal cointegrator 1 complex subunit 3)
- ASGR2 (asialoglycoprotein receptor 2)
- ATP8B2 (ATPase phospholipid transporting 8B2)
- BAZ2A (bromodomain adjacent to zinc finger domain 2A)
- BMP10 (bone morphogenetic protein 10)
- CASP1 (caspase 1)
- CCDC85B (coiled-coil domain containing 85B)
- CCKAR (cholecystokinin A receptor)
- CCND1 (cyclin D1)
- CD44 (CD44 molecule (IN blood group))
- CFLAR (CASP8 and FADD like apoptosis regulator)
- CLCNKB (chloride voltage-gated channel Kb)
- CLEC16A (C-type lectin domain containing 16A)
- CMAS (cytidine monophosphate N-acetylneuraminic acid synthetase)
- CRBN (cereblon)
- CTNNA1 (catenin alpha 1)
- CYP2A7P1 (cytochrome P450 family 2 subfamily A member 7 pseudogene 1)
- CYP51A1 (cytochrome P450 family 51 subfamily A member 1)
- DEPTOR (DEP domain containing MTOR interacting protein)
- DMWD (DM1 locus, WD repeat containing)
- E2F3 (E2F transcription factor 3)
- EPOR (erythropoietin receptor)
- ERG (ETS transcription factor ERG)
- ETAA1 (ETAA1 activator of ATR kinase)
- FAM53B (family with sequence similarity 53 member B)
- FLT1 (fms related receptor tyrosine kinase 1)
- GABBR2 (gamma-aminobutyric acid type B receptor subunit 2)
- GAL (galanin and GMAP prepropeptide)
- GNAT1 (G protein subunit alpha transducin 1)
- GRK6 (G protein-coupled receptor kinase 6)
- HAX1 (HCLS1 associated protein X-1)
- HSPA13 (heat shock protein family A (Hsp70) member 13)
- HUS1 (HUS1 checkpoint clamp component)
- IDH3A (isocitrate dehydrogenase (NAD(+)) 3 catalytic subunit alpha)
- IFI44L (interferon induced protein 44 like)
- IFNA14 (interferon alpha 14)
- IFNW1 (interferon omega 1)
- IFRD1 (interferon related developmental regulator 1)
- IFT81 (intraflagellar transport 81)
- IGF2R (insulin like growth factor 2 receptor)
- IGFALS (insulin like growth factor binding protein acid labile subunit)
- IL11RA (interleukin 11 receptor subunit alpha)
- IL12A (interleukin 12A)
- IL13RA1 (interleukin 13 receptor subunit alpha 1)
- INHBE (inhibin subunit beta E)
- ITCH (itchy E3 ubiquitin protein ligase)
- ITGA1 (integrin subunit alpha 1)
- ITGA10 (integrin subunit alpha 10)
- KANSL2 (KAT8 regulatory NSL complex subunit 2)
- KATNA1 (katanin catalytic subunit A1)
- KCNJ12 (potassium inwardly rectifying channel subfamily J member 12)
- KCNK7 (potassium two pore domain channel subfamily K member 7)
- KDM4A (lysine demethylase 4A)
- KDM4B (lysine demethylase 4B)
- KLHL26 (kelch like family member 26)
- KPNA6 (karyopherin subunit alpha 6)
- LDB3 (LIM domain binding 3)
- LMO4 (LIM domain only 4)
- LSM14A (LSM14A mRNA processing body assembly factor)
- LSM7 (LSM7 homolog, U6 small nuclear RNA and mRNA degradation associated)
- LY75 (lymphocyte antigen 75)
- MAPRE3 (microtubule associated protein RP/EB family member 3)
- MELK (maternal embryonic leucine zipper kinase)
- MEST (mesoderm specific transcript)
- NPHS1 (NPHS1 adhesion molecule, nephrin)
- NPHS2 (NPHS2 stomatin family member, podocin)
- NPM1 (nucleophosmin 1)
- NPR3 (natriuretic peptide receptor 3)
- NPTN (neuroplastin)
- NPY6RP (neuropeptide Y receptor Y6, pseudogene)
- NQO2 (N-ribosyldihydronicotinamide:quinone dehydrogenase 2)
- NR0B1 (nuclear receptor subfamily 0 group B member 1)
- NR3C1 (nuclear receptor subfamily 3 group C member 1)
- NRG1 (neuregulin 1)
- NRP1 (neuropilin 1)
- NTRK2 (neurotrophic receptor tyrosine kinase 2)
- NUDT21 (nudix hydrolase 21)
- OGT (O-linked N-acetylglucosamine (GlcNAc) transferase)
- OR10J1 (olfactory receptor family 10 subfamily J member 1)
- P2RY14 (purinergic receptor P2Y14)
- P2RY2 (purinergic receptor P2Y2)
- PAX8 (paired box 8)
- PDE4DIP (phosphodiesterase 4D interacting protein)
- PEA15 (proliferation and apoptosis adaptor protein 15)
- PHC1 (polyhomeotic homolog 1)
- PLEKHH3 (pleckstrin homology, MyTH4 and FERM domain containing H3)
- PPFIBP2 (PPFIB scaffold protein 2)
- PPP2R5D (protein phosphatase 2 regulatory subunit B'delta)
- PPP6R1 (protein phosphatase 6 regulatory subunit 1)
- PRKCI (protein kinase C iota)
- PRKG1 (protein kinase cGMP-dependent 1)
- PRPF18 (pre-mRNA processing factor 18)
- PTK2B (protein tyrosine kinase 2 beta)
- RAB2A (RAB2A, member RAS oncogene family)
- RBCK1 (RANBP2-type and C3HC4-type zinc finger containing 1)
- RFNG (RFNG O-fucosylpeptide 3-beta-N-acetylglucosaminyltransferase)
- SYNRG (synergin gamma)
- TAPBPL (TAP binding protein like)
- TG (thyroglobulin)
- TGFBR2 (transforming growth factor beta receptor 2)
- TGM3 (transglutaminase 3)
- TMEM97 (transmembrane protein 97)
- TNFAIP8 (TNF alpha induced protein 8)
- TRAM2 (translocation associated membrane protein 2)
- UBAP2L (ubiquitin associated protein 2 like)
- ULK2 (unc-51 like autophagy activating kinase 2)
- WFDC8 (WAP four-disulfide core domain 8)
- ZCCHC24 (zinc finger CCHC-type containing 24)
- ZNF10 (zinc finger protein 10)
- ZNF783 (zinc finger protein 783)
- ZNF787 (zinc finger protein 787)
- ZNF79 (zinc finger protein 79)
- ZNF839 (zinc finger protein 839)
- ZNHIT1 (zinc finger HIT-type containing 1)
- ZNHIT2 (zinc finger HIT-type containing 2)
- ZNHIT3 (zinc finger HIT-type containing 3)
- ZNHIT6 (zinc finger HIT-type containing 6)
- ZP2 (zona pellucida glycoprotein 2)
- ZRSR2 (zinc finger CCCH-type, RNA binding motif and serine/arginine rich 2)
- ZSCAN12 (zinc finger and SCAN domain containing 12)
- ZYX (zyxin)

Down-regulated or lower (93):
ZNF83, ATXN7L1, AQP1, FRMPD1, CCL5, PHKB, C10orf95, ADCY1, CCDC33, CCDC92, CALR, OGFRL1, DKFZP547G183, CAV1, AMACR, ETHE1, CHEK2, DUSP3, BLCAP, DHTKD1, ZNF79, SCARB1, SLC25A16, ZNF821, EIF1AX,
BNC2, CDC25B, C2orf68, GMDS, EPS15L1, EHMT1, EED, CCHCR1, CCDC40, ADM, ACTB, RBM6, ASCL3, CCDC106, AK2, MPZL1, CLTCL1, ATP6V1D, ABCF3, ARHGEF15, DICER1, ARPC2, COG7, PPIL2, CLN5,
OXA1L, VCAN, ADAM17, DCPS, GTSE1, HOOK1, KRIT1, DCP1A, APOBR, CPNE6, DAXX, APEH, C2orf72, AP4E1, CAV2, CCL18, EML3, IARS2, AAK1, CRYZ, ARID5B, SLC25A5, DNTTIP2, BRF2, CALM1,
ASIC2, FAM222B, HNRNPL, ESRRA, IQGAP1, CHRNA3, ALDH7A1, CDK1, CWH43, CEACAM8, BEX4, CDC25A, DLEC1, SMNDC1, HBB, VAV3, RRP12, ADAP2
